Gene list: MAPKAPK5 knockdown 96h HA1E
Species: Homo sapiens
Database: Enrichr library L1000 Kinase and GPCR Perturbations
Set type: genes differentially expressed after knockdown, knockout, mutation or overexpression of the named gene
Resource: https://clue.io/

Up-regulated or higher (300):
EVI5 LIN37 ATF6B GDAP2 ATG4B ATF7 NEU2 GABRG3 VPS13D LOC441204 GPR75 KMT2D TPT1 VPS9D1 OR2H1 BAZ2A KDM4C PKDREJ USP29 BTBD7 RPL9 CHRNE KCNIP1 NRXN2 MECP2
PLA2R1 REEP2 GRIN2C ZZEF1 ZNF335 PCNX2 GTF2A1 RPL13 SH2D3C MED14 POLL TRIM48 RPL35A DNAJC4 SEMA6B COX10 ZCCHC14 MAP1A MLL4 TMEM212 EPB41L5 PPP5C DHDDS FAM131B HTR7
TRIP11 PRR14 ELAC1 RRH MYH15 KLHL1 AKAP5 CPLX2 POLR2C ESRRA WDTC1 PI4KB ATP8B2 RGR LOC100287590 SLC25A30 LRRC37BP1 NRIP2 EDC4 AMOT ENTPD7 MED25 MMS19 EEA1 KATNIP
MC1R MADD ZNF3 IST1 LOC100130331 RPS2P45 E2F2 LOC100131510 NR2C1 SH3BP2 SSUH2 CEP104 FRMD4B SBF1 OR7E24 CFAP70 TUBGCP2 VEZT ZHX3 HNF4A CROCCP3 RAB6B OSBPL10 GAS8-AS1 PKD2L2
NPHP4 PPARD CADM4 GPR37L1 KCNA4 SLC66A3 DHX34 BORCS8 ADRA1A ACKR5 OBSCN GPR68 TMCC2 FZR1 CPLANE2 HECW1 RANBP10 CCDC57 L3MBTL1 CC2D1A BTRC FLT4 CCN2 IKZF2 POLR2J4
VN1R1 RACK1 MAPK8IP2 PRSS53 PDE6D NENF DRC11 SPACA1 GIPC2 ZNF821 EPCIP CYP2W1 GPATCH8 TBC1D12 HYDIN DRC4 PTPRS STIM1 RUNX2 ATM TAS2R14 SLC24A1 SCAND2P CACNG5 COQ8B
PRDM2 MSH3 AGFG2 WIF1 MTHFR ZFHX2 PSKH1 SRRT APBA1 LRRN2 SRGAP3 AVPR2 DRG2 SCUBE3 ZNF696 AZGP1P1 VDR GLP1R DEFB126 WNT2B OCLM MON1B NEUROG3 HSPA12A NIPAL3
RPS28 S100A5 LOC647070 BBS9 ELL CIITA PRKAR1B LY6G6E HPCAL4 DEF6 FOXP3 ABO TLL2 ZNF280B B4GALT7 PMS2P2 PRO2012 KAZN NPR1 IL17A BTG4 FLJ21369 CYLC1 RPL23AP53 TRIM15
LOC145678 HCG4B MTRF1L CCHCR1 AAK1 CLOCK LMAN1L LOC646934 RDH8 SLC6A20 DDR1-DT C22orf31 MCF2 BCO1 CIB2 RHO ELSPBP1 MYO15A MADCAM1 URB1 KRT19P2 CDK5R2 REM1 RALGPS1 CDK5R1
MMP16 LCOR SZT2 GPR4 GSTT4 CFAP410 WDR59 ZNF75D PATJ GEMIN8 RREB1 RNLS ZNF493 WNT8B GRIK5 TCL6 P2RX2 MUTYH HNF1A ADGRE1 PPIEL LOC100130741 C5AR2 PDCD6 BCL2
THRA RPL18 LOC79999 UNC5C TBC1D8B KCNC3 PRPF31 SLC30A4 FAM90A1 IFNA6 NDUFAF5 CHRNB4 AOC4P TAOK2 DKFZP434C153 WSCD2 ZNF155 GNL3LP1 INTS1 ZC3H7B PPP2R5B MMP24 MAPK11 LOC100506162 ARHGEF12
GAN PPP2R2D GPR135 ADAM20 HDLBP FABP2 TRGV5 MAPK8IP3 CES1P1 GATA2 PAK5 LPAL2 PXDN APC2 CDKL2 ASIC1 TNKS CCDC30 PDE12 IGH FAM13C KCNJ14 POM121L2 GPR50 CHRNA10

Down-regulated or lower (300):
CLEC1B, CPA4, CATSPERG, PNLIP, BMP3, TFIP11, ROR1, CDK1, NAA35, MAP7D3, SPG21, QPCTL, ALLC, KIF18A, STX11, PXN, ANGEL2, COQ7, TTK, C1orf35, THTPA, REV1, COIL, CASQ1, ZNF197,
KIF24, SEPTIN7, RBPJL, SCARB1, CDKN2A-AS1, ZCCHC4, GPR39, JPH2, ACTR10, GUCA1B, SURF2, SMG8, ALOX12B, RECQL4, TAF1A, KLHL28, ALX3, SSX5, GIPR, PXMP4, STAG1, EEF1D, NAGLU, HNRNPH3, FBP2,
EIF5B, NFU1, HRC, PSMC3IP, ANKRD2, DNASE1L2, AARSD1, BRCA2, ADM2, KYAT1, CCN1, SLC6A5, CRBN, NCBP1, NADK, RRP15, PCMT1, TTC17, PRSS23, BUB1, PDLIM7, KLK15, KLHL20, DOLPP1, NMRK2,
SEC14L3, ITGB1, C8G, RIPK2, HTR1D, CASP8AP2, NDC80, EIF4EBP2, PCNA, RXFP3, WASHC4, HEMK2, PSMB1, GUCY2F, HRH2, CASQ2, IFNB1, MTNR1A, SCN5A, DRD3, KISS1, PITX3, ACR, MYNN, SGCA,
PSMB5, GBA1LP, FKBP15, TRMO, RCVRN, RBM12B-AS1, FSHR, TBC1D22A, COQ6, OR6A2, SAP30, LINC03124, METTL13, GJA5, RGS11, BMP10, DARS1, OGFR, COL4A1, ZNF41, EXOSC2, GREB1L, TOR1A, RAD51B, NCAPG,
BLVRA, DNAJB12, FOXM1, KCNK7, SPTLC1, SIGLEC7, PITPNB, ZNF24, DUX1, NEK2, STX2, MED27, NCAPH, SKA1, TPI1, MCHR1, HLA-DOA, AURKA, ANGPT4, PVR, ORC5, TXNRD2, REXO4, FIRRM, TADA2A,
CACNG1, ANAPC13, NCKIPSD, LNPEP, FGF16, ARHGEF11, EIF1, SOX14, COPS5, GC, GINS4, STAMBP, ETV7, SRSF5, SNRNP27, SIL1, NEMF, FGF3, MOS, DDRGK1, SLC39A2, ZNF324B, NOP56, BCKDHB, DDX31,
TXNDC9, MRM3, OR10C1, INTS7, GPR31, PSMD9, SNAPC5, CRYBA4, RAB3D, CACNB1, MYOZ1, KIF15, ZNF174, INPP4A, MUS81, RPS6, STX7, ATP6V1D, H2AP, CDC23, PLK4, DPH5, QRICH1, TOR1B, NUSAP1,
GJA9, NUDCD3, PRORP, MAPKAPK5, FGF23, ZNF771, NSL1, LGALS13, MTO1, GEMIN2, SNX4, MCPH1, GOSR1, HFE, PIWIL2, SMAD6, GPR107, PLEKHH3, GTSE1, YIPF6, RPL30, VIM, GUCY2D, PBRM1, COQ3,
RBM34, GDF15, AUNIP, CSTF1, PRKAG2, KIFBP, ATP6V1H, PRRG2, LHX5, GNAI3, RND3, LRRC23, MTNR1B, P2RY4, PRPF40A, TRAF2, PTPA, GDF11, CRYGC, KRT33B, CDC25C, EIF2S1, PVT1, RIN3, SNX3,
LLPH, GM2A, BLMH, CDC50A, FKBPL, GMEB1, ENY2, SSTR1, THOC5, SLTM, IGFBP3, NGF, ST8SIA2, MYL12A, CHTOP, SAMD4A, HUS1, FOXL1, SP3P, ASPM, RAD51, RPLP1, ADPRH, CREBBP, LOC100131298,
ESPN, TROAP, PRAMEF10, DDX28, PSG1, TNFRSF8, INSL6, CCDC85B, ULK4, MEGF6, HJURP, LOXL2, SFT2D2, ZNHIT2, CENPF, MTNAP1, LDLR, ABCB11, CUL5, PRIM1, DIO3, PNLIPRP1, CEP192, PDCD1LG2, F11
